Brimonidine_NCI-H460
Homo sapiens, Harmonizome dataset Tahoe Therapeutics Tahoe 100M Perturbation Atlas

Brimonidine perturbation in NCI-H460 cell line (Tahoe Therapeutics)

Set type: drug perturbation
Association: gene-drug perturbation associations by differential expression of gene following drug perturbation
Measurement: gene expression by RNA-seq

Increased expression (100):
GDA EFNA5 NAMPT CDH11 TXNRD1 TRIO GRAMD1B NEK7 IGFBP3 RTN4 CD109 SAMD4A ASPH EPB41L3 NPAS2 ELL2 LIMCH1 GPRC5A CARD16 CTSC TNPO1 ENAH CRIM1 TBC1D8 ATP13A3
AVL9 PTPN12 COL4A5 RASSF8 AGFG1 ZEB2 ANKRD28 COL4A6 IGF2BP3 ARHGAP29 FLNB BCAR3 WDR43 RBM39 PCBP2 MFF KYNU PPFIBP1 PTEN OGA BIRC6 ESYT2 SRGAP1 PABPC1 MYOF
LUC7L3 FAM13A SLC7A11 DPYD MSN DPY19L1 USP9X ADAMTS6 ANKRD17 AKT3 WDR26 TFPI2 ASPM PRRC2C NDUFV2 IL1RAP HNRNPU EZR PTK2 SFPQ RNF145 PHIP PSME4 STRN3 SERPINB2
RBM25 LUC7L2 MCL1 ANXA5 TGFBI KDM6A ITGB1 CD46 TOP2A GPAT3 VMP1 SRPK2 JMJD1C PUM2 SREK1 RAI1 DIAPH3 SPRED2 USP3 RUNX1 WDFY2 UHMK1 RICTOR SLC2A3 NUP58

Decreased expression (100):
PDE4D, CD55, GAPDH, FN1, HSP90B1, VIM, TPT1, PDE3A, CDH13, PTMA, RPS6, TMSB10, RPS8, RPLP1, DPP10, HSPA5, NALF1, RPS24, RPL26, RPL37A, LSAMP, RPL31, ENO1, RPL12, P3H2,
FTL, RPS19, PSD3, HSP90AA1, RPL34, RPL19, RPL35A, RPS12, WARS1, PLEKHA5, PTPRM, RPS27A, HLA-B, RPS23, PITPNC1, RPL36A, CANX, RPS25, RPS14, RPL7A, PRKN, RPLP0, RPS27, ACTG1, IFIT3,
SQSTM1, RACK1, S100A10, RPL38, RPS3, RPL37, RPS17, RPLP2, RPL9, RPS16, RPS29, AGAP1, PKM, ERC2, SOX4, MAP7, HSP90AB1, PLCB1, ATP1B3, STC1, RPS13, GNAS, AUTS2, RPL11, CUX1,
MAML3, B2M, RPL23, S100A6, OASL, IFIH1, PGK1, DHRSX, PRELID2, SH3KBP1, RPL5, COL5A2, NCKAP5, UBC, RPL27, VCL, BZW1, RPS21, LMNA, XYLT1, HLA-A, RPS4X, RPL32, ADARB2, ASTN2
